Gene set: AJUBA
Species: Homo sapiens
Database: Harmonizome dataset LINCS L1000 CMAP CRISPR Knockout Consensus Signatures
Description: ajuba LIM protein.  (NCBI Entrez Gene Database, 84962)
Link: https://ncbi.nlm.nih.gov/gene/84962
Set type: gene perturbation
Association: gene-gene associations by differential expression of gene A following perturbation of gene B
Measurement: gene expression by L1000 assay

Increased expression (249):
SMC1A MAGEA3 XIC PRKCA TGFBI MAGEA12 LTF HSPA1A PRAME CYP1B1 SIK1 LAMC2 COL7A1 DKK1 MOXD1 SLC5A6 HSPH1 ADGRE5 SLC39A14 BGN ABHD4 UBE2E3 RNF167 IGSF3 PLTP
KRT7 KCNN4 PNKP CCN2 HSPA6 CEMIP CSRP2 SRC FXYD5 ALDH1A1 AKR1B10 COL6A1 TMEM45A DRC9 RELB VGLL4 POU2AF1 FGB MCOLN1 FOSL2 ATOX1 KRT17 ITGB4 CSGALNACT1 ISLR
TCN1 GBP2 ODC1 EFHC1 SMAD2 TNFAIP3 CD8A PALLD PPFIBP2 SERPINA1 TAGLN2 IL2RG SMCO4 CLTB ACP6 ETFB HS2ST1 TRIM29 GOLGB1 CCL5 LRRC59 NLRP2 CIB1 FTSJ3 ACAA1
LAMB3 ROBO1 MYBL2 UPF3B PMEPA1 NEDD9 HLA-DPA1 CDK5RAP3 CD27 PLAUR GPRC5A GALNT2 IL2RB NBAS DMD MALT1 PRF1 TRAF3 RBM42 CSF1R GOLGA8A CCL18 IKZF1 SPEN ALCAM
AGR2 C1S KYNU RHOB NCOR2 STAU1 DNMBP MICALL1 IL21R GOLIM4 IKBKE ALDOA LMCD1 WNT5B PRMT1 BABAM2 TWIST1 AIM2 SPHK1 HSP90B1 ZNF266 TBCD GZMB HDAC1 MYO1E
FAM171A1 SYNM GRWD1 GZMA SPOCK1 CPS1 PLXNA1 ANKRD28 IMPA1 RUNX3 SLC7A1 KLF9 RRBP1 CAPNS1 COCH ZPR1 TAX1BP3 DNAJB2 GPX2 PIP4K2B MAGEA1 TNIP1 FSCN1 COL5A1 PTGES
ODAM CSRP1 HSPB1 XPNPEP1 ACOT7 KIF2C LIMK2 TFF1 HSPG2 MTG1 ATP6V0B MTA1 GOLM1 PCGF2 AHNAK2 ISG20 HSD17B4 MFAP2 CYFIP1 POLR2I PSCA ASCC1 POR ATP6V0E2 IQGAP2
ATF3 HEY1 ADSL TNFRSF10B HOXB7 PRSS21 TUBB2B TBCB TSKU FLNA AKR1A1 NAGK CYP27B1 TGM2 NANS PSMD3 MLH1 DICER1 PANK2 WIPF1 OFD1 UCP2 SORBS3 SPATA2L OS9
DENND2B PDK4 AOPEP PLCG2 TRPM4 MCCC1 TM4SF4 KDM6A SF3B4 FUCA1 TMEM214 CD70 SERPINB6 XPO7 CXCL5 KRT15 TNC EIF2AK2 BIK PABPC3 CES1 AMPD2 FAHD2A CD163 AKR1C2
ARG2 CD151 USP11 DUSP22 COL1A1 FGA DLG5 ENO2 FANCA SCAMP3 LRBA HAND2-AS1 TCIM GCH1 ZFYVE16 PFN2 GLS GALNT10 P4HA2 YARS1 INHBA FAM50A COL9A3 APOBEC3B

Decreased expression (249):
DNAJA3, EIF1AY, KDM5D, DDX3Y, CA2, MAP7, ADIRF, LSM5, CHAC1, HOPX, SCGB1D2, IFI6, SCGB2A1, S100A8, ESR1, CLU, PRKAR2B, IGFBP5, MT1E, SNAP25, ZFPM2, GUSBP3, CCNG2, BEX1, HBD,
RNASE1, CRYAB, APOD, AZGP1, IFI44L, TIMM22, ENPP1, CFD, CPE, NPY1R, TNNT1, PLN, ZNF91, SLC38A2, ATP1A2, HBB, CPB1, CXCL14, RTN2, TSPAN12, TENT5A, USP9Y, TMT1A, CASP2, SSPN,
TFPI2, PTK2B, NOVA1, GJA1, ARHGAP29, SCGB2A2, KAZN, OLFM1, LDOC1, ARMCX1, CPA3, PCLAF, RPS4Y1, RGS5, SYT1, TRHDE, CITED2, NAV3, ASS1, WSB1, FLRT3, AGTR1, AQP1, NPIPB3, PPP1R1A,
LY6E, ZBTB20, ID4, SV2B, DCLK1, MTCL1, RSAD2, MT1M, AGAP1, CACNA1A, SPINK2, SCN3A, PRDX2, PKP2, CYB5A, CEACAM5, DIRAS2, ZNF721, ZNF160, ZBTB16, TNFAIP6, EPHA4, CEACAM6, SOX11, KANK1,
SH3YL1, CA4, NDUFS4, TIMP3, ZNF329, PARM1, AOC1, HPGDS, LMO3, SLC14A1, PLK2, KRT19, ITM2A, H2AZ1, ZNF611, TRIM22, PTPRD, LRP8, SLC30A1, PDLIM3, S100A4, DCN, TRIB2, ASPA, PAM16,
PPL, ZNF43, E2F2, KCNE4, ASCL1, ADAM9, RAP1GAP2, CTSD, ELANE, RBFOX1, MEG3, KIF1A, STK38, NDUFAB1, HSPB8, CTSG, MS4A3, ZNF702P, LDB3, LXN, CYTL1, PTPN13, IFITM1, RASGRP2, STMN2,
CSTA, TOX3, SLC38A1, SLC3A1, NOTCH2NLA, ATP5PD, CLC, RET, GPM6A, MYBL1, FOXF1, ERBB4, RNASE2, ATP8B1, NEUROD1, FABP4, ST18, LRRC17, SLC17A7, LMO2, ABHD18, LST1, TSPO, IDH1, GABRA1,
TDP2, CCND2, HEBP2, RIDA, SPATA7, TTTY15, MT1H, DKFZP586I1420, PPFIBP1, MATN2, HS3ST1, GNS, HGF, TLE2, COX7C, TNFRSF25, RGS17, FBXW12, DPP4, PPFIA4, MNDA, GPR37, LRRC37A3, NEFH, TPSAB1,
SCD5, ELOB, PSMA2, FIS1, MPZL2, XYLT1, LRP2, ECHDC3, SELENOP, CDS1, VPREB1, DNALI1, MANSC1, SEMA6A, ARMC8, PLEKHF2, LAMP5, TSPAN7, INSM1, ADCY9, ARF6, KRT23, PPP1R3C, SGCG, TSPAN13,
MTCL2, FAM107A, CHGB, CRABP2, KBTBD11, CKS2, MSL2, SCNN1A, IMPA2, EEF1A2, NPTX1, TGFBR3, CRIM1, EMX2, NOTCH1, RAI2, CDC42, SCAF4, FCER1A, COLEC12, MB, CAMK2B, PPP2R3A, VPS28
